Organism: Homo sapiens
Source: Harmonizome dataset NIBR DRUG-seq U2OS MoA Box Gene Expression Profiles
Set type: drug perturbation
Association: gene-drug perturbation associations by differential expression of gene following drug perturbation
Measurement: gene expression by RNA-seq

Decreased expression (1):
POMT2

Set: AC-79-CQ25_10uM
Dose=10uM, 1-(1-Acetylpyrazol-3-yl)-6,6-dimethyl-3-methylsulfanyl-5,7-dihydro-2-benzothiophen-4-one targeting GABRA5 (Novartis, 2820113)
Link: https://pubchem.ncbi.nlm.nih.gov/compound/2820113
